# CPC014 VCAP 6H-genistein-10.0

Organism: Homo sapiens
Source: Enrichr library LINCS L1000 Chem Pert
Set type: genes differentially expressed after treatment with a drug or compound
Resource: https://clue.io/

Up-regulated or higher (13):
- APOE (apolipoprotein E)
- ATN1 (atrophin 1)
- BTK (Bruton tyrosine kinase)
- CDC45 (cell division cycle 45)
- CLCN7 (Cl-/H+ antiporter 7)
- CLEC4A (C-type lectin domain family 4 member A)
- CXCR4 (C-X-C motif chemokine receptor 4)
- INTS3 (integrator complex subunit 3)
- NOTCH1 (notch receptor 1)
- PKP3 (plakophilin 3)
- RSU1 (Ras suppressor protein 1)
- SMARCA4 (SWI/SNF related BAF chromatin remodeling complex subunit ATPase 4)
- SPACA9 (sperm acrosome associated 9)

Down-regulated or lower (17):
- ABCA5 (ATP binding cassette subfamily A member 5)
- KCNA2 (potassium voltage-gated channel subfamily A member 2)
- AKR1C1 (aldo-keto reductase family 1 member C1)
- TRAM2 (translocation associated membrane protein 2)
- BRWD1 (bromodomain and WD repeat domain containing 1)
- ZSCAN12 (zinc finger and SCAN domain containing 12)
- ZPBP (zona pellucida binding protein)
- AP1S1 (adaptor related protein complex 1 subunit sigma 1)
- ARHGAP26 (Rho GTPase activating protein 26)
- CD164 (CD164 molecule)
- ZYX (zyxin)
- RFX5 (regulatory factor X5)
- PSMG1 (proteasome assembly chaperone 1)
- POLR1HASP (POLR1H antisense, pseudogene)
- COPB2 (coat protein complex I subunit beta 2)
- DCAF6 (DDB1 and CUL4 associated factor 6)
- ACTL7A (actin like 7A)
